# MEF2A (DataSet_01_265)

Organism: Homo sapiens
Source: KnockTF
Method: differential expression after knockdown or knockout of a transcription factor or cofactor; direction is not given

Most changed genes, in the source's order (500):
SPARCL1, RGMA, STMN2, GFAP, TENM4, ANOS1, MAOB, PHYHIPL, BBOX1, HES5, SNCAIP, AGT, CRABP1, NFIA, PRDM8, ATP1B2, EPHB1, CCND1, CSPG5, SERPINE1, GABBR2, NELL2, RALYL, SVEP1, RASGRP1,
SEZ6, LIX1, CDO1, TIMP4, WWC1, SPP1, LMO2, SYT4, FAM181A, CARD10, AQP4, TGFBI, S100A6, ROBO3, BCAN, NCAN, RAP1GAP, DNALI1, ABCA1, ATP1B1, RHPN2, DCBLD2, NPTX2, ZFP36, NDP,
TPST2, GPT2, TNC, SH3GL2, MYO5C, S100A4, FAM181B, SH2B3, EFHD1, GDPD2, LAP3, NMB, PFKP, CSRP1, BASP1, CD70, CNTN2, CA2, DTNA, CHST15, MAP7, TRIM47, GLRX, SOCS2, RIMS3,
ACSBG1, LOXL4, TAGLN3, LAMA4, FBN2, FOXJ1, IL27RA, STMN3, SH3BP4, FMN2, CYTL1, RAB6B, CRYBA4, VAMP5, RND3, GADD45G, GDF15, RSPH1, NSG1, ESYT1, DLL1, RAB34, ASCL1, RAI14, IGSF5,
GSTA4, RFTN1, MT1F, AEBP1, ACTA1, PLAU, PDLIM1, ASS1, ID4, GLIPR1, ANGPTL4, TMOD1, DENND6B, NT5E, MAD2L2, LYPD6, ABAT, ID3, EHD4, INA, ETV5, NEUROG2, AXL, MAPK8IP1, TPST1,
PGAM2, HLA-DRA, NSMF, FAM43A, COL7A1, TUBB3, CMTM7, HSPB8, KLHL35, HBEGF, HES4, TK1, CTNND2, ITPRIPL2, SHROOM2, TTYH1, ST6GALNAC5, CRYAB, CABP7, TMTC2, DAAM1, TGFB2, EPHA2, ATP6V1D, IRF1,
TSPAN3, LHPP, MFAP4, WDR86, NTRK2, CALCRL, COL1A1, ADORA2B, LEFTY2, HSD17B12, CDC20, TOP2A, TYMS, DRC9, TMEM158, SLC20A1, RETREG1, PHGDH, RBPMS2, MYO10, PLP1, MOB3B, RAB3C, MYCN, PHLDA1,
COL5A2, TGFA, AURKA, CKS1B, TMEM178A, BTBD17, BHLHE22, B3GALT6, APLNR, KCNJ10, ARID5B, CEP135, PRSS35, STK32B, GALK1, TMEM132B, ADGRB3, EBF3, SMS, DCP2, LAMC1, CBS, REC8, RHOBTB3, ASF1B,
CEP55, SEL1L3, WSB1, MTHFD1L, ACKR3, TTF2, SLIT2, PLK2, PRRT3, EMP1, DHCR24, EPB41L3, RAMP1, TRIB2, AURKB, LEF1, PLPP3, NIM1K, MPC1, GRAMD2B, ENHO, THY1, PRICKLE1, ANXA2, OLFML2A,
MIR9-2HG, DCLK2, ENPP2, DNAJC22, RDX, TRIL, NECTIN3, PTTG3P, DCX, HRK, CSRP2, SYNJ2, AUTS2, SDC2, NTM, TMEFF2, DOCK10, E2F5, AKR1C3, CDH10, DAB2, SCG3, IRS2, TMEM205, GYPC,
PKM, SPON1, SLC1A5, HES6, ARMC3, NCALD, LAMB1, DLGAP5, PLOD2, INPP1, CFAP144, KCTD9, CA12, RIDA, PFKFB3, LPCAT2, ELOVL6, NCAPG, GCA, RGS16, SACK1D, MX1, CCNG1, RFTN2, ADGRG1,
PELI2, KLHDC8A, PMEPA1, CRYBG1, IQCK, LPL, STOX1, KCNF1, IMPA2, LDLR, EIF1B, CNN2, INSM1, ELAVL3, BEND5, PURB, VAMP3, SFRP1, RANGAP1, THUMPD2, FGD3, NUP133, KBTBD11, RRM2B, TSPAN6,
SNORA12, PSRC1, MYOF, NHLH2, PUM3, STK36, ANXA2P1, PROS1, ARAP3, ZSCAN18, CDK6, TPX2, CHD7, LLGL1, KIFC1, GMPS, PRC1, PIK3R2, CCN1, IER3, MOK, POGLUT3, EIF2S3, UBE2J1, PKNOX2,
NCAPD2, PLSCR4, ARK2C, COLEC12, ELMOD1, RAB5B, FBXO32, ANKRD1, LPP, SERPINH1, CDCA5, CCNB2, GPR37L1, SYT11, RDH10, FAT3, MPRIP, PAQR6, RASL10A, KRT80, SRM, SOX3, TCTN1, ETS1, SOX8,
RASD1, KIF1A, BIN1, PGM1, HOMER2, LMNB2, GET1, WNT5A, MYL9, TSPAN7, PTPRZ1, SNAP25, PMAIP1, PRCP, PLS3, LMBRD1, CHCHD10, CYP4V2, GDI1, PMP2, PTGR3, GPX7, MAN1C1, SCX, GLS,
SNN, DDAH1, GADD45A, PIPOX, SOX4, S1PR3, GPR19, GNG11, AKTIP, AFF3, CDH11, ANLN, CFAP52, DBI, CRY1, PCSK1N, HKDC1, SDK2, EFR3A, TMEM132E, FLVCR2, BUB1, DCAKD, CDKN3, APOBEC3B,
SLC7A5, PRKCA, ID1, DNAI7, COL22A1, LAPTM4B, EEPD1, PIEZO1, COL4A2, ZFP36L2, CCNA2, NBL1, RALGPS1, EBF1, MTSS1, CAPN5, LRIG1, HTRA1, HJURP, RUFY3, TSPAN12, TACC1, SLC6A1, SPRY1, PALLD,
ALDH5A1, SLC2A3, CALB2, SETBP1, SLC4A4, SERPINA3, E2F7, PEA15, ETFRF1, FBLN1, CYB5R1, PXDN, LTBP2, GPX3, H2BC21, P4HA2, JAG1, SLC2A1, LONRF1, MYT1, LOC645166, COL4A1, FAM107A, SUB1, MTHFS,
ITGA4, RASL11B, ACTR3, LOC100192378, PPIL6, TSC22D2, CEMIP2, ACKR1, SCARB1, KCTD5, TNFRSF12A, PABPC4, IGFBP7, CTSB, KIF20B, APC2, NRP1, TUFT1, ANXA1, TRAM2, ACAA1, LUZP1, GPR180, TARS1, SPA17,
COLGALT1, KIF21A, GFPT2, MTTP, GABARAPL2, MAP6, MELK, POLR2D, MCM4, IRX3, PLOD3, ZFAND2A, MCM6, CENPA, CNIH3, RHOG, INPP5D, DACH1, ANKRD6, GABARAPL1, CTIF, TMEM145, NPAS2, PHF19, YBX3
